Gene set: ACY3
Species: Homo sapiens
Database: Harmonizome dataset LINCS L1000 CMAP CRISPR Knockout Consensus Signatures
Description: aminoacylase 3.  (NCBI Entrez Gene Database, 91703)
Link: https://ncbi.nlm.nih.gov/gene/91703
Set type: gene perturbation
Association: gene-gene associations by differential expression of gene A following perturbation of gene B
Measurement: gene expression by L1000 assay

Increased expression (250):
SNAP25, CHGB, BEX1, MX1, GNAS, SERPINB2, IFI44L, TFPI2, VSNL1, TM4SF1, IFI27, ASPH, DNAJA3, MEN1, LGALS3BP, GNG11, RSAD2, STMN2, IFI6, MT1M, HOPX, RGS5, SV2B, XAF1, ATP1A2,
TRIM22, ALDH1A3, MET, NEFH, MEOX2, DHDDS, OAS3, SLC35G2, FHL1, DEPP1, KANK1, NEAT1, IGFBP6, ADM, PCNA, CXCL11, GPX1, MFAP5, IFI44, GALNT12, EMP1, NEFM, ISG15, HSPA1A, GABRE,
ADIPOQ, LAMB1, BST2, MT1X, PLCB4, MTUS1, LMO3, MBNL2, NDRG4, LRRN3, POLR2D, INA, CLU, TENT5A, KCNK3, SCG5, PLAAT3, ALDH2, RTN2, ATF3, GBP1, CEBPA, CTSZ, OAS1, STAT6,
PLXNA2, BMP2, ITGA7, MAOA, ADH1B, NPY, KRT7, TAGLN3, NUPR1, PPL, ADAMTS1, MGLL, IFIT1, UCHL1, LGR5, IFIT3, CEACAM6, ATP9A, S100A10, SLC7A5, USP18, MSL1, FLRT3, MVP, ASS1,
OAS2, MGP, LY6E, ABCA8, SYT1, ZIC1, ADGRL2, RND3, PDZD2, ZBED2, MEIS1, E2F2, IGFBP5, MT1E, MYOF, DDR2, CD55, IFI35, PAM, CXCR4, NPTX1, MN1, CPE, SERPING1, PCSK1,
BRD4, TYMS, PLS3, IKZF1, PLIN1, TAC1, TPD52L1, DSTN, PCP4, SEZ6L2, TGFBI, NRCAM, NIT1, GLRB, PAX6, RBMS1, PTPRM, LEP, ACKR3, FABP4, PROCR, FNDC3B, CHRDL1, GRIA2, LRRFIP1,
HACD2, TUBA4A, CRYAB, CUL1, SYBU, VWF, MDK, SOX11, OBSL1, OPN3, SETBP1, PLXNB2, CDKN1A, GRB7, GNG3, GPC3, CITED2, MT1H, MX2, ASNS, NMNAT2, KCNJ16, TIMM22, AGAP1, PTPRN2,
FST, FMOD, PCSK2, KRT18, ADAM10, CYRIA, RBM47, CEACAM5, TMEM35A, TP53I3, S100A6, GBP2, PHACTR2, IFI16, CCND2, DKK3, LIMK2, GPX3, SV2C, NT5E, MT1G, RTN1, AKR1B1, EEF1A2, ATP1B3,
TMBIM1, REG3A, C3, MELK, CD320, BCL2L2, SST, STAT1, S100A14, ETS2, TRIP6, PEG10, INSM1, FOSB, H1-0, PMEPA1, MT2A, EHBP1, CHGA, PDE8B, EGFL6, PPP1R13B, MCAM, ZBTB16, PARP12,
MLLT3, IARS2, CADM1, NPTN, TPM2, MID1, SCEL, CALB2, AP3B2, INHBB, CAV1, GRK5, DPP4, HOXB2, ANXA3, TALDO1, EPB41L4B, DNAJA1, GAP43, TRIO, CEACAM7, MAB21L1, PRSS3, FBXL12, MAGED1

Decreased expression (250):
VCAM1, CHP1, ARPP19, PRPF4, BBOX1, STK10, RELB, SCUBE2, NAT1, CDC42, MLF1, SLC39A8, SLC27A2, TBX2, PDZD8, GBA3, PLAT, WFDC1, THBS2, RPA3, CDCA4, PLEKHF2, CCL5, ITGAE, VNN1,
CSTA, COL3A1, TMEM45A, UGCG, PIP4K2A, S100A2, SLC44A4, PI3, BIRC3, LTF, ARG1, S100A7, CXCL12, RGS10, NFKBIE, SERPINB4, KLK6, SERPINF1, MSMO1, YTHDF1, S100A9, CETN2, PDZK1, POLE3, PAEP,
ANXA10, HP, SORL1, PITX3, TACSTD2, FRZB, LYZ, DIPK1A, MMP12, CCN2, PLCG2, GLTP, BGN, CST7, HAL, MTERF3, FAM171A1, EGLN3, BCL2A1, FBLN5, HMGCS2, HPGD, UCP2, APOC1, EZR,
ALDH5A1, SRGN, NNMT, MME, CEP43, TYRP1, KRR1, SERPINB9, GPM6B, NR2F2, DENND2D, PPP2R3C, CDC42SE1, GALNT6, FCN1, AEBP1, SFXN1, CA2, PLEK, GPR137B, PAPSS2, TENT5C, CTSH, SNRPG, CMC2,
ENO2, BHMT, TUBB2A, ANKRD28, DAXX, ZNF721, KYNU, SPAG4, RLIG1, THBS1, MAD2L1, PHF1, CYP51A1, CA12, MEF2C, VAMP8, ABHD6, ENOPH1, MAGT1, COG7, ALCAM, ZBTB18, MFAP3L, COXFA4L2, AKR7A2,
FBP1, SERPINB3, ATP2B1, TMEM14A, HAT1, NPL, BPHL, PRG2, CTSK, MYB, TPD52, RAP2C, CAMLG, CYP4A11, AGO2, SPAG1, SLC6A8, GZMA, SERPINA1, COL6A2, PLEKHA5, SLC2A4RG, IDI1, ABCG2, CTSW,
IFT46, GZMK, MYBL1, NSDHL, FAM234B, MRPS10, GNG7, RFWD3, FOXC1, DBF4, ZFYVE16, TXNDC9, TDO2, TP53, ARMCX6, BCAS2, TBC1D9, GYPC, DLEU1, MAD1L1, EVI2A, EFHD1, MPO, MOXD1, CHST15,
MBNL1, TCF7, STEAP1, AQP3, EAPP, THY1, ARL3, DAZAP2, AKR7A3, MAP7, HMGN4, ZNF184, COPS4, TSPAN31, PIR, PTBP2, SS18L2, MAN1A1, ASB13, IGFBP4, SYNGR2, CD27, F2R, HSD17B7, PPP1R2,
HOXC6, MED13L, UGT2B17, GATA3, UBE2E3, THAP12, AOC1, COX7B, FGFR3, RUNX3, PTP4A2, PIP, ENPEP, RASGRP1, NUCKS1, SLC3A1, CKS2, ISLR, SNCAIP, EGOT, DNAJC12, SLC37A4, LAMC3, MB, LSM6,
DNASE1L3, DCAF16, ADCY2, EAF2, SLC22A4, FABP7, CYP26A1, AZIN1, SRD5A1, SIAH1, DCTPP1, PCSK6, TKTL1, SOSTDC1, RGS1, FCRL2, CELSR2, ENSA, EIF4E, CNOT9, LTBP1, ESR1, MPC2, KLF2, CASP10
